Darolutamide_HS-578T
Homo sapiens, Harmonizome dataset Tahoe Therapeutics Tahoe 100M Perturbation Atlas

Darolutamide perturbation in HS-578T cell line (Tahoe Therapeutics)

Set type: drug perturbation
Association: gene-drug perturbation associations by differential expression of gene following drug perturbation
Measurement: gene expression by RNA-seq

Increased expression (100):
- VIM (vimentin)
- MT2A (metallothionein 2A)
- TMSB10 (thymosin beta 10)
- IGFBP3 (insulin like growth factor binding protein 3)
- FTL (ferritin light chain)
- HSP90B1 (heat shock protein 90 beta family member 1)
- LGALS1 (galectin 1)
- RPS8 (ribosomal protein S8)
- ENO1 (enolase 1)
- TGFBI (transforming growth factor beta induced)
- RPL35A (ribosomal protein L35a)
- RPS6 (ribosomal protein S6)
- TIMP3 (TIMP metallopeptidase inhibitor 3)
- B2M (beta-2-microglobulin)
- CDH13 (cadherin 13)
- S100A9 (S100 calcium binding protein A9)
- RPL11 (ribosomal protein L11)
- RPS19 (ribosomal protein S19)
- STC1 (stanniocalcin 1)
- RPL12 (ribosomal protein L12)
- RPL23 (ribosomal protein L23)
- CALR (calreticulin)
- RPS12 (ribosomal protein S12)
- EIF1 (eukaryotic translation initiation factor 1)
- RPL37A (ribosomal protein L37a)
- IER3 (immediate early response 3)
- NKAIN3 (sodium/potassium transporting ATPase interacting 3)
- PTMA (prothymosin alpha)
- RPLP1 (ribosomal protein lateral stalk subunit P1)
- RPL26 (ribosomal protein L26)
- MTDH (metadherin)
- PSD3 (pleckstrin and Sec7 domain containing 3)
- RACK1 (receptor for activated C kinase 1)
- KCNMA1 (potassium calcium-activated channel subfamily M alpha 1)
- S100A6 (S100 calcium binding protein A6)
- LRRFIP1 (LRR binding FLII interacting protein 1)
- RPS3 (ribosomal protein S3)
- MYDGF (myeloid derived growth factor)
- RPL7 (ribosomal protein L7)
- IFI6 (interferon alpha inducible protein 6)
- BNIP3L (BCL2 interacting protein 3 like)
- ATF4 (activating transcription factor 4)
- RPLP2 (ribosomal protein lateral stalk subunit P2)
- LDHA (lactate dehydrogenase A)
- RPL37 (ribosomal protein L37)
- ACTG1 (actin gamma 1)
- NPM1 (nucleophosmin 1)
- RPL36 (ribosomal protein L36)
- RPL19 (ribosomal protein L19)
- INHBA (inhibin subunit beta A)
- IFITM3 (interferon induced transmembrane protein 3)
- RPS27A (ribosomal protein S27a)
- HLA-B (major histocompatibility complex, class I, B)
- TPT1 (tumor protein, translationally-controlled 1)
- RPL18 (ribosomal protein L18)
- RPL8 (ribosomal protein L8)
- SQSTM1 (sequestosome 1)
- IGFBP7 (insulin like growth factor binding protein 7)
- RPS14 (ribosomal protein S14)
- RPL31 (ribosomal protein L31)
- SEC22A (SEC22 homolog A, vesicle trafficking protein)
- NDRG1 (N-myc downstream regulated 1)
- RPL28 (ribosomal protein L28)
- MARCKS (myristoylated alanine rich protein kinase C substrate)
- RPL30 (ribosomal protein L30)
- UQCRB (ubiquinol-cytochrome c reductase binding protein)
- ZBTB20 (zinc finger and BTB domain containing 20)
- RPS20 (ribosomal protein S20)
- JARID2 (jumonji and AT-rich interaction domain containing 2)
- RPS13 (ribosomal protein S13)
- PSMA7 (proteasome 20S subunit alpha 7)
- ADM (adrenomedullin)
- RPS16 (ribosomal protein S16)
- S100A10 (S100 calcium binding protein A10)
- CTSB (cathepsin B)
- RPS5 (ribosomal protein S5)
- HLA-A (major histocompatibility complex, class I, A)
- RPL9 (ribosomal protein L9)
- TMEM158 (transmembrane protein 158)
- LIMS1 (LIM zinc finger domain containing 1)
- CD63 (CD63 molecule)
- RPL34 (ribosomal protein L34)
- RPL17-C18orf32 (RPL17-C18orf32 readthrough)
- SEC61G (SEC61 translocon subunit gamma)
- RPS17 (ribosomal protein S17)
- RABGEF1 (RAB guanine nucleotide exchange factor 1)
- FTH1 (ferritin heavy chain 1)
- HDAC9 (histone deacetylase 9)
- RND3 (Rho family GTPase 3)
- RPL32 (ribosomal protein L32)
- RPS25 (ribosomal protein S25)
- PPP1R15A (protein phosphatase 1 regulatory subunit 15A)
- WSB1 (WD repeat and SOCS box containing 1)
- AKAP9 (A-kinase anchoring protein 9)
- EEF1D (eukaryotic translation elongation factor 1 delta)
- RPS11 (ribosomal protein S11)
- ARL4C (ARF like GTPase 4C)
- RPS27 (ribosomal protein S27)
- ADAMTS6 (ADAM metallopeptidase with thrombospondin type 1 motif 6)
- TTC3 (tetratricopeptide repeat domain 3)

Decreased expression (100):
- FN1 (fibronectin 1)
- SERPINE1 (serpin family E member 1)
- ATP13A3 (ATPase 13A3)
- CXCL8 (C-X-C motif chemokine ligand 8)
- ITGA5 (integrin subunit alpha 5)
- COL6A3 (collagen type VI alpha 3 chain)
- POSTN (periostin)
- SPAG9 (sperm associated antigen 9)
- ITGB1 (integrin subunit beta 1)
- CLIC4 (CLIC family member 4)
- ELL2 (elongation factor for RNA polymerase II 2)
- PTK2 (protein tyrosine kinase 2)
- SMAD3 (SMAD family member 3)
- TAPBP (TAP binding protein)
- FNDC3B (fibronectin type III domain containing 3B)
- KLF7 (KLF transcription factor 7)
- NAMPT (nicotinamide phosphoribosyltransferase)
- PABPC1 (poly(A) binding protein cytoplasmic 1)
- SOD2 (superoxide dismutase 2)
- RASA2 (RAS p21 protein activator 2)
- RICTOR (RPTOR independent companion of MTOR complex 2)
- ZNF292 (zinc finger protein 292)
- FLNA (filamin A)
- KMT2E (lysine methyltransferase 2E (inactive))
- ANXA5 (annexin A5)
- USP3 (ubiquitin specific peptidase 3)
- YWHAZ (tyrosine 3-monooxygenase/tryptophan 5-monooxygenase activation protein zeta)
- TFG (trafficking from ER to golgi regulator)
- MYH9 (myosin heavy chain 9)
- LOXL2 (lysyl oxidase like 2)
- AZIN1 (antizyme inhibitor 1)
- COL7A1 (collagen type VII alpha 1 chain)
- TNFRSF10B (TNF receptor superfamily member 10b)
- MAP1B (microtubule associated protein 1B)
- CADM1 (cell adhesion molecule 1)
- TRIO (trio Rho guanine nucleotide exchange factor)
- NFKBIZ (NFKB inhibitor zeta)
- ADAM9 (ADAM metallopeptidase domain 9)
- PARP8 (poly(ADP-ribose) polymerase family member 8)
- LTBP1 (latent transforming growth factor beta binding protein 1)
- CD44 (CD44 molecule (IN blood group))
- ICAM1 (intercellular adhesion molecule 1)
- HYCC1 (hyccin PI4KA lipid kinase complex subunit 1)
- COL1A2 (collagen type I alpha 2 chain)
- CCNL1 (cyclin L1)
- YWHAQ (tyrosine 3-monooxygenase/tryptophan 5-monooxygenase activation protein theta)
- ADAM17 (ADAM metallopeptidase domain 17)
- KDM7A (lysine demethylase 7A)
- SLC20A1 (solute carrier family 20 member 1)
- GSK3B (glycogen synthase kinase 3 beta)
- RLF (RLF zinc finger)
- ANTXR2 (ANTXR cell adhesion molecule 2)
- UAP1 (UDP-N-acetylglucosamine pyrophosphorylase 1)
- CSF1 (colony stimulating factor 1)
- ECE1 (endothelin converting enzyme 1)
- DPYSL3 (dihydropyrimidinase like 3)
- SPRED2 (sprouty related EVH1 domain containing 2)
- SPOCK1 (SPARC (osteonectin), cwcv and kazal like domains proteoglycan 1)
- SMCHD1 (structural maintenance of chromosomes flexible hinge domain containing 1)
- ZFAND3 (zinc finger AN1-type containing 3)
- TFPI (tissue factor pathway inhibitor)
- RIPK2 (receptor interacting serine/threonine kinase 2)
- NRP1 (neuropilin 1)
- AGFG1 (ArfGAP with FG repeats 1)
- CDH2 (cadherin 2)
- BHLHE40 (basic helix-loop-helix family member e40)
- HMGA2 (high mobility group AT-hook 2)
- RBPJ (recombination signal binding protein for immunoglobulin kappa J region)
- AFAP1 (actin filament associated protein 1)
- QKI (QKI, KH domain containing RNA binding)
- ACTR3 (actin related protein 3)
- UBA6 (ubiquitin like modifier activating enzyme 6)
- VEGFC (vascular endothelial growth factor C)
- NFIX (nuclear factor I X)
- SRPK2 (SRSF protein kinase 2)
- FAT1 (FAT atypical cadherin 1)
- RNF145 (ring finger protein 145)
- AKT3 (AKT serine/threonine kinase 3)
- TBC1D5 (TBC1 domain family member 5)
- DYRK1A (dual specificity tyrosine phosphorylation regulated kinase 1A)
- ANKRD28 (ankyrin repeat domain 28)
- PTPN14 (protein tyrosine phosphatase non-receptor type 14)
- TENT4A (terminal nucleotidyltransferase 4A)
- TBL1XR1 (TBL1X/Y related 1)
- FCHSD2 (FCH and double SH3 domains 2)
- ACSL3 (acyl-CoA synthetase long chain family member 3)
- HIPK1 (homeodomain interacting protein kinase 1)
- JAK2 (Janus kinase 2)
- KIAA1217 (KIAA1217)
- PPP2R2A (protein phosphatase 2 regulatory subunit Balpha)
- NRIP1 (nuclear receptor interacting protein 1)
- HP1BP3 (heterochromatin protein 1 binding protein 3)
- NALF1 (NALCN channel auxiliary factor 1)
- TOP2B (DNA topoisomerase II beta)
- LENG8 (leukocyte receptor cluster member 8)
- PHLDA1 (pleckstrin homology like domain family A member 1)
- RTN4 (reticulon 4)
- ARRDC3 (arrestin domain containing 3)
- PRRC1 (proline rich coiled-coil 1)
- SLC6A6 (solute carrier family 6 member 6)
